Organism: Homo sapiens
Source: Enrichr library LINCS L1000 Chem Pert Consensus Sigs
Set type: genes differentially expressed after treatment with a drug or compound
Resource: https://maayanlab.cloud/sigcom-lincs/#/Download

Up-regulated or higher (241):
ABAT, ACACA, ACAT1, ACLY, ACOT7, ADA2, ADRA2A, AFF1, AGT, AGTR1, AIFM1, AIM2, AIMP2, AKAP8, ALDH18A1, ALG8, ANKRD17, ANKRD28, ARHGAP17, ASCL1, ATP5F1B, ATP5F1C, AUH, AVIL, BAG2,
BCLAF1, C1GALT1C1, CADM1, CALCA, CALCB, CCDC86, CCNB1, CD320, CD93, CDC123, CEACAM1, CEACAM7, CHD7, CHGB, CHL1, CHMP2B, CLIC5, COL15A1, COL3A1, COL5A2, COMMD10, CSE1L, CTSC, CYC1, CYP26B1,
CYTL1, DDX17, DDX21, DDX3X, DHX15, DICER1, DKC1, DLAT, DNAJA1, DNAJC12, DNASE1L3, DYNC1H1, E2F5, ECHDC1, EDNRB, EHBP1, EIF4A3, EIF4G1, EIF5, ELMO1, EPB41L3, FABP1, FAM193A, FASTKD1, FEZ2,
FGB, FKBP11, FLT3, FNDC3A, GALNT2, GNAI1, GPATCH8, GPER1, GPM6B, GREB1, GRIA2, GRPEL1, GRSF1, HAL, HLTF, HMGB3, HNRNPM, HSP90AA1, HSP90AB1, HSPA8, HSPB8, ICMT, IDH3A, IFI27, IRAK1,
ITM2A, ITPRID2, JCHAIN, KIF20A, L1CAM, LARP1, LARS2, LGALS3BP, LRRC59, LUC7L3, LUM, MAN1A1, MAP3K4, MDN1, ME2, MFAP4, MPPED2, MPZL1, MRPL15, MRPL3, MRPS2, MRPS30, MS4A12, MTM1, NARS2,
NCK1, NDUFAF4, NGDN, NKTR, NOL9, NOLC1, NPY1R, NUDT9, OGT, OLFM1, OLFML3, PAICS, PAPOLA, PAXBP1, PCK1, PELI2, PEX3, PGAM1, PIP4K2B, PITRM1, PLA2G2A, PLAC8, PNISR, PNN, PNOC,
PODXL, POLG2, POLR3E, POLR3G, PPA1, PPRC1, PRMT5, PRPF3, PSMD10, PSMD11, PSMD12, PUF60, QPRT, RAB1A, RALB, RBM15, RBM25, RCHY1, RDH11, RET, RIOK2, RIOX2, RPL10, RPP38, RPP40,
RREB1, RRP1B, RRS1, RUFY3, SATB2, SCG3, SCO2, SEC16A, SEC31A, SEMA6A, SERPINA6, SERPINB4, SERPING1, SETBP1, SHLD2, SKP1, SLC27A2, SLC30A1, SLC39A14, SLC39A6, SLC75A1, SNAP25, SORD, SPATS2L, SPON1,
SRM, SRSF1, SRSF5, SSR1, ST7, STK26, STMN2, SYNRG, TAF1D, TARDBP, TASOR2, TATDN2, TCERG1, TENT5A, TFF3, THBD, TIMM13, TMEM100, TMEM33, TOX3, TRIM37, TSFM, TSPAN7, TUBB6, UCK2,
UGT2B17, UPF2, USP48, USP7, VLDLR, VPS72, WDR12, WFDC1, WT1, XBP1, XPO7, YTHDF3, ZBTB40, ZEB2, ZG16, ZNF589

Down-regulated or lower (246):
ABHD11, ABHD17A, ACP2, ADD3, ALCAM, AMDHD2, AMIGO2, ANXA3, ANXA4, ARF5, ATF3, AZGP1, BASP1, BAX, BCL2A1, BCL2L1, BEX3, BIN1, BIRC3, BLNK, BNIP3L, BTG1, BTG2, C5AR1, CAMK1,
CAPG, CCL20, CCL4, CCL5, CD44, CD52, CD74, CD9, CDK19, CENPU, CFLAR, CHI3L1, CHIT1, CLDN3, CLDN4, CMTM6, CORO1A, CRABP2, CSF2RB, CSTA, CTSD, CX3CL1, CXCL8, DDAH2, DEGS1,
DGKZ, DHRS3, DIXDC1, DLST, DRAM1, DRAP1, DUSP1, DUSP2, DYRK3, EDN1, EGR1, EHBP1L1, ELF3, ELK3, EMP3, EMX2, EPS8, EVI2A, EXPH5, F2R, FABP6, FADS3, FAM171A1, FBN2, FHL1,
FKBP10, FPR1, FXYD2, G6PD, GABRP, GADD45B, GDF15, GNG10, GPR137B, GPSM2, GPX4, GRB7, GREM1, GSAP, GSDME, GTF2H4, GTPBP8, GUK1, GUSB, GYPC, HCK, HLA-B, HNRNPA0, HSPB1, ID2,
IDH2, IER3, IFI6, IFT57, IGFBP2, IL7R, IPO13, ITGB2, JUN, JUNB, JUND, KLF2, KLHDC3, KLHL24, KRT81, LDOC1, LGALS1, LGALS9, LIMK1, LITAF, LST1, LTB, LTBP1, LYN, LYZ,
MANSC1, MB, MDK, MLF1, MLF2, MMP14, MMP7, MMP9, MOXD1, MT1E, MYBL1, MYBPC1, NCF2, NFATC3, NFKBIA, NKG7, NMT2, NMU, NRGN, NT5E, NUCKS1, NUPR1, OGFRL1, PACSIN3, PDAP1,
PDLIM4, PDLIM7, PENK, PF4, PHLDA1, PIK3CA, PLA2G4A, PLA2G7, PLBD1, PLCB1, PLEKHA5, PNMA2, POLD4, POMZP3, PPBP, PPDPF, PRKACB, PRKCQ, PRKCSH, PRR7, PSAP, PTGS2, PTK7, PTMS, PTPN6,
PXDC1, PXN, QPCT, RAB13, RAD51AP1, RASGRP1, RASSF2, RETREG1, RFC2, RGS10, RGS2, RHOB, RIPK4, RNF130, RNF167, RTN2, RYR1, S100A2, S100A8, S100A9, SDC1, SDC4, SERPINE2, SFRP1, SGK1,
SH3GLB2, SIRPA, SLC38A1, SLC7A11, SMARCD2, SNCA, SPOCK1, SPON2, SPRY2, SRGN, TACSTD2, TCAP, TCEAL9, TESC, TFPI2, TGFA, TGFB1, THEMIS2, TMC5, TMEM123, TMEM158, TMEM63A, TMSB15A, TNFAIP3, TNFAIP8,
TNFSF10, TNNC2, TNNI2, TNNT1, TOR3A, TPM4, TSPYL5, TUBA1A, TUFT1, TULP3, TWF2, TXNIP, TYROBP, WIF1, YBX3, ZBTB16, ZBTB38, ZFP36L1, ZNF91, ZSCAN18, ZSWIM8

Gene set: GDC-834
